ROS1 knockdown 96h HT29
Homo sapiens, Enrichr library L1000 Kinase and GPCR Perturbations

Set type: genes differentially expressed after knockdown, knockout, mutation or overexpression of the named gene
Resource: https://clue.io/

Up-regulated or higher (300):
TSR2 MISP NECTIN1 VPS33A CDKL3 C22orf31 LOC100294145 AP4E1 KCNJ13 PUM1 AFDN ENSA RARS2 MAP2K5 PRDM9 CYP2A13 L3MBTL1 NF1 TSPY1 ADAM10 MAGEL2 FUT9 TBC1D29P WSCD2 LTC4S
NPFFR1 C13ORF41 TNKS TUBG2 PDIA2 CBX8 GRM1 TCP10L3 DLG3 ADARB2 RHO ZNF778 TRMT9B UBQLN2 HSD17B11 BSN SP4 KCNC2 MBD2 NEUROD6 FER1L4 P2RX2 KLHL29 ERC2-IT1 SH2B1
NCAM2 RPL19 DCAKD BIN3-IT1 PAK4 IGLV6-57 LPAR4 SQSTM1 H2BC14 BMP3 RAB11FIP2 TBX10 HSD17B14 TBC1D1 SEMA4G OR7E19P LINC02249 ZNF75D SCN10A PRG4 GNAT1 MTNR1A MAGI1 INPP4B TUB
FOXL1 TEX13A TNNT2 PRSS1 BTRC NGF MYF5 ZIC4 SMPD3 ADAM5 AAK1 MKRN3 MED12 HTR1D CAPN9 ATG10 MMACHC ETV3 TBX2 LOC80054 SPN ATF7 AKAP9 RPL37 SYF2
TAPT1 PLCH1 CADM3 PIK3C3 PHAF1 ARPIN DRC4 KIR2DL5A ANKH HOXA5 HIVEP3 MNX1 RUNX2 PPBPP2 LINC01558 GNPDA1 TBX4 LRCH1 GLP1R SCIN MAGIX ERBB3 E2F2 B3GNT3 RPL3
KRTAP2-4 CCL13 FLJ11292 CFDP1 CNOT4 ABCC8 SLC7A2 PIN1P1 ASCL3 CD209 BRSK2 VN1R1 SERGEF FOXO4 MAS1 AGFG2 OTUD7B PRY NOS2 RPA4 FUZ DAB1 MAP1A OPRM1 PIK3R4
LOC100272228 GDNF PCDHA9 STAMBPL1 RPS13 MASP2 SDK2 SCAND2P LOC284244 INSL6 HOXA4 STXBP5L TF LMAN2 HIF3A DYRK1A GML LOC92249 ACBD4 LINC03124 N4BP2L2-IT2 MTF2 FAM174B MKRN7P RPL23AP53
METTL25B HNF4A LINC00652 DRC3 GPR50 CFAP410 FSTL4 VPS53 EDA KCNA2 NET1 LINC01963 RALGPS1 ATP2C2 CDKL5 MC1R LOC100129648 PART1 ZKSCAN8 KCNA4 EPOR SPATA6L LOC157627 PIK3R2 IFNA16
RPL35A SIGLEC6 PLAAT2 FMO6P DKFZP434C153 KLF17P1 DLGAP2 REPS1 OR1A1 ITGA10 TUBGCP4 RPL18 B3GALT1 JAK3 FABP2 TBX6 CNNM2 LOC57399 NFKBIL1 ATXN7L1 ZFPL1 ZNF286A IDH3G ATRX ASIC4
ACOX1 ERICH1 DDR1-DT IL21 RPS27 OR7C1 TRIM48 SLC5A7 BAZ2B ZNF277 MTUS2 KIR3DX1 SLC24A1 TAT RPL30 BORCS8 SLC14A2 RGR LOC145678 ARSD PRO2012 MYL10 TMEM212 GPR162 NEU2
GDAP2 TACR1 CNOT9 OR12D2 SLC25A30 CYLC1 GLP2R CCDC30 LAGE3 IBTK LIMD1 CEP162 HRH4 CYP3A43 LOC157562 REG1CP SLIT1 PSORS1C1 EFR3B CDADC1 COPG2IT1 OSBPL7 TBC1D2B MYOD1 GLOD4
TACR2 POU6F1 MTMR8 BAIAP2 DYM EXTL1 GPR85 TAS2R14 VAC14 ZNF205-AS1 NKX3-2 PKNOX2 ADRA1A NR1I2 CACNA1E HYDIN SMIM2 F2RL3 ABCD1 AKAP6 POU3F4 RGS11 RARB KIDINS220 IBA57

Down-regulated or lower (300):
LOC100506571, NFKBIB, TEDAR, H2BC11, ZNF234, KRT84, MIA2, HOXC5, CEP250, FANCG, PHF2, PACS2, CD58, CHAF1A, FOXD2, CHD4, CDC14A, FAM120A, DUSP7, GPR135, TREML2, DSCC1, RPP38, EML3, MAGEC1,
CYTH3, SLC17A1, FASLG, SLAMF1, PSMC1, SLC12A4, KLC2, RREB1, RGSL1, S100G, GTF3C4, KPLCE, FKBP15, UBE2D1, TRAIP, PCNA, LCOR, KDM4B, PDPR, GINS3, ATG4B, CXCR1, RNF31, TRAF2, PXN,
KIT, ARIH2, TFDP3, CDC20, ZNF613, MOCS2, SUZ12, EWSR1, SOX1, RPL32, GOLGA1, ZNF266, ZNF35, FKRP, PCDHB17P, QTRT2, DUSP6, RPL41, MED15, SHMT1, PACSIN3, DNAJC10, P2RY1, CEP104, VARS1,
APBA3, SSTR1, GPR132, MFN2, INSL3, PSIP1, SNTB2, FGF6, BAP1, ZBTB7C, CTNNAL1, HDAC2, SPOUT1, NUP54, DHRS12, RRP8, SCLY, WRNIP1, GP1BA, THAP11, SLC6A11, BIRC5, HSDL2, TCF3, SLC8B1,
C2CD2L, DICER1, HTR7, BNIP1, KLHL18, BRD1, MYO7B, EVC, MAGOH2P, ZNF839, GPR107, NCAPH2, RBM34, BICD2, VCPIP1, KANSL3, GGA1, BUB1, SACM1L, PIDD1, IKBKB, RANBP3, YY1, CRACDL, RBMXL2,
TRPC7, GRK4, SMARCA2, TP53AIP1, ZNF8, NEK2, OR7A17, NOC4L, NPY2R, WDR62, MCRS1, GTPBP8, PF4V1, TOP2A, SNU13, PMCHL1, AURKA, PRDM5, TRAM2, KIF2C, AP3D1, EEF1AKMT2, ZNF710, EEF1A1, MAPK1,
FBXL18, NAA35, MAGEB1, SGSM3, SIK2, TLE1, ATP2C1, CDC37L1, OR7E24, THAP7, TMEM43, SLC66A3, CD300C, SNTA1, NCR1, RIC8A, VPS33B, CNDP2, BRAP, EXOG, BTBD7, ISG20L2, FBXL8, ATP11A, SOX30,
ELOVL5, RGS12, TOP3A, ACLY, SKI, GSG1, ESRRB, CABYR, FAAP100, PPP2R1B, WNT3, PSPN, PCYT1A, JMJD7, FANCC, TSKS, XRCC6, CSNK1G2, IQCB1, IPPK, SSBP2, MADD, TOPBP1, SLC5A2, RPUSD2,
CTC1, CDK2, SGSM2, JPH2, GNB1L, KIAA0087, ARHGAP28, RARA, SLC22A2, PPM1F, PGM1, TSSC4, DTL, HJURP, COLQ, FEZ2, H3-4, NCLN, PEX6, RHBDD3, LBR, GAS2L1, PLAA, PIAS4, MAP7D3,
MAGEB4, PRKAG2, CENPO, FOXM1, MAPK4, KCNC4, OR3A1, FANCA, PYGO1, RGP1, RIN3, GTPBP10, RIPK1, NUP214, GTSE1, LOC100131510, DYNC1LI1, URB2, WIPF2, TRMT2A, RPS6KC1, SURF2, WDR77, KLHL22, E2F1,
TOE1, BRF1, KRT33A, OPRL1, C14ORF56, NLRP1, RPS18, NAA60, SFT2D2, HARS1, ADAM8, ERCC6L, CEP55, ZNF696, KCNV2, CNTRL, CAPN10, KDM4D, SBF1, DCAF15, FBXL5, EXOSC4, MCM3, TACO1, KLHL7,
PLSCR3, LBX1, KRT35, LRIT1, PVT1, HABP4, ISCA1, DEFB126, ZNF79, TRAPPC9, RFX3, ZNF506, PCDHGA9, RPGRIP1, KCND1, LMF2, MRM2, COX11, RGS7, TTLL4, ITGB5, POLR2L, PPIL2, SNAPC3, KSR1
